# NMUR2 knockdown 96h A375

Organism: Homo sapiens
Source: Enrichr library L1000 Kinase and GPCR Perturbations
Set type: genes differentially expressed after knockdown, knockout, mutation or overexpression of the named gene
Resource: https://clue.io/

Up-regulated or higher (300):
ABL1, ACOX1, ACTL6A, ADAMTS12, AGAP2, AGFG2, AGPAT3, AKAP8, ALPI, ALX3, APOL3, ARAP1, ASCL3, ATF5, ATF6, ATG3, ATP6V1C1, ATXN8OS, BCL2L10, BTG2, BTRC, CA5BP1, CCDC9, CCIN, CDK5R1,
CEACAM4, CEACAM8, CEBPE, CEP164, CES1P1, CFAP74, CFDP1, CGA, CHRM4, CLCN1, CLEC16A, CLTCL1, CLUHP3, COLQ, CRYAA, CSNK1G1, CYRIB, DCAF4, DCLRE1B, DEDD, DENND6B, DISC1, DLGAP4, DLK2, DNAAF1,
DNAH17, DNAH9, DNAJB2, DNAJC4, DOCK6, DTNB, E2F4, ECSIT, EIF3E, EIF4A1, EML1, ENTPD5, EPB41L4A, EPN2, EPPK1, ETV5, EXTL3, F10, F11, FAM20B, FAM215A, FBXL18, FBXW10B, FGF16, FGF7,
FGFR2, FHIP2B, FLII, FMNL1, FOXO4, FSTL4, GABRB1, GAS8-AS1, GBF1, GBX1, GJA3, GLB1L, GNL3L, GPR137, GPR50, GSTM5, H2AC4, HAP1, HCFC1, HCG4B, HDHD3, HECW1, HERC1, HEXA, HINFP,
HIVEP3, HLX, HOXA5, HOXC5, HOXD1, HROB, HS6ST1, HSD11B2, HTR1A, HTR5A, HYAL1, IFT38, IGKV1-5, IL13RA1, IL19, IL1B, IL4R, IL9R, INHBE, INO80D, INTS1, ITFG2, KCNA10, KCNC2, KCNE2,
KIAA0509, KIR2DL4, KLHL18, KLHL28, KLHL35, KMT2D, KRT75, LAMB4, LAMC2, LIMK1, LMAN1, LOC100131510, MAP2K7, MAP3K13, MAPK13, MAPK8, MARK2, MAST1, MED31, MED8, MFAP5, MGAT5, MMP14, MRPS12, MTERF3,
MTF1, MUC13, MUM1, MVK, MYO1C, NDUFC2, NEUROG3, NFE2L2, NFRKB, NHLH2, NME5, NMRK1, NMUR1, NPEPL1, NR0B2, NRSN2, NTSR2, NYX, OR10J1, OR1E1, OSBPL7, OSTM1, P2RX2, PAFAH2, PARD6A,
PCDH12, PCDHA5, PDGFB, PDPR, PEX16, PFDN6, PHAF1, PIGL, PIK3IP1, PIPOX, PKD1, PLA2G10, PLXNA2, POLD3, PPARD, PPP1R9A, PREP, PRKCG, PRLR, PRM1, PSG11, PTAFR, PTPN14, PTPRU, PXN,
RAB4B, RAI14, RAPGEF1, RAPGEF3, RASA3, RCVRN, RDH8, RECQL5, RGN, RGS12, RGSL1, RHBDF2, RIC3, RNASEL, RNPEPL1, RPA4, RPAIN, RPL14, RPL23AP32, RPL37, RPS17, RPS25, RPS2P45, RPS6KB2, RRAS,
RRP12, RTL8A, RXRB, RYK, S1PR2, SARDH, SART1, SDC2, SEC14L1, SERPINA10, SETD3, SH2D3A, SIK2, SIKE1, SIPA1L3, SIRT6, SIX5, SLC18A3, SLC1A2, SLC4A5, SLC9A3, SLC9A5, SNX11, SNX13, SOCS3,
SOX9, SPAM1, SPIN1, SPINK4, STAP2, SUOX, TAS2R16, TBC1D10B, TBL3, TCEA2, TDRD12, TECPR2, TEX28, TF, THPO, TMEM212, TMEM51, TMEM74B, TONSL, TRAPPC13, TRAPPC9, TREML2, TRMT1, TRPC2, TSKS,
TUSC2, UROD, VASH2, VASP, VCX2, VDR, VNN2, VPS11, WDR45, WEE1, WIF1, WNT4, WSCD2, XKR8, XPNPEP3, YTHDC1, ZFTRAF1, ZIC4, ZNF12, ZNF428, ZNF556, ZNF639, ZNF74, ZNF79, ZNF814

Down-regulated or lower (300):
SEMA3D, AHDC1, EPOR, NUP98, CAPN9, ERMP1, DLEU1, NCAPG, TACR3, F2RL3, ARFGAP2, PECR, TOP3A, SKA1, CHD9, TXNDC9, EXOG, RERE, ME1, KCNA4, PDE6A, MAGEC1, KCNJ13, G6PC3, P2RX3,
RAB5A, SUCLG1, ICOS, TTPA, TRAT1, TMEM242, INPP4B, ARIH2, CENPN, TIMELESS, SLC25A46, CLIP2, GRM8, SCARB1, PHLPP2, TIMP4, FCN2, EXO1, SMAD4, CCDC134, TMX4, NACA2, NDUFS1, SLC35F2, INTS12,
PIGC, CD28, RNFT1, CUL2, AZGP1P1, NDST3, PLIN3, TRAV8-3, LAMA3, FZD7, SLITRK2, NGDN, STIL, SCN9A, DEXI, AZI2, C11orf58, CTNNA2, IKZF4, REST, PRDM5, LY6D, LRTM1, TSPAN4, RO60,
AP1S2, BECN1, PLEKHM2, PGRMC1, SFMBT1, PURA, SARS2, MCM6, TRIM9, NRCAM, SPTLC1, PEF1, SPCS3, JMJD6, SCLY, VPREB1, AUNIP, ZCCHC4, MTCH2, TMPRSS11E, POLA2, RPL13A, TYK2, RAMP3, DDX1,
TM9SF3, POLR3F, COTL1, ELOA2, PIGK, IFNA10, MMP2, ANXA13, DHX15, LINC03124, SLC1A6, CLSPN, RPA2, ADGRE3, NUDT7, CCDC70, SAYSD1, TMEM50A, MYO5C, IKZF5, ULK4, MORC3, GPR52, DMTF1, ZNF329,
PLD1, CNTNAP1, C5, CBX5, GRHPR, TBC1D16, R3HCC1L, DPH5, AR, TMX1, FBXO5, CRBN, EXOSC4, KIR3DX1, RTN4, ELAC1, SCCPDH, ATP5MG, PDCD2, PRSS21, HEATR3, DPH2, LOXL1, PRR5, TIMM9,
LILRA5, ARFIP2, ANP32CP, USP13, SLC17A1, INSL4, BIRC5, ASIC3, KIF24, SERPINH1, CDH18, BRD7, HIF1A, SYNGR1, B3GAT3, CRTAM, BLMH, ACADVL, ALDOAP2, GRB14, NEMP1, ACTR1B, KLRK1, TGFBI, MAN1A2,
RAB30, ARHGAP11A, FIRRM, IGH, TSSK2, RAB26, CILK1, ZNF410, PAX3, IL1RAPL1, SIGLEC6, SNAP25, NOD1, CLCC1, TAPT1, PRKG2, MBL1P, AMELX, AMDHD2, PHKG2, BTBD1, MED17, DSCC1, LMF1, THUMPD2,
SNRPG, KPTN, CGRRF1, XPO1, HS3ST3B1, GRM1, EPHB2, TCL6, DOCK2, BMP10, TMED5, HMGN5, UTP14A, COG2, TMCO1, SPAST, KRT35, CREBL2, ZNF134, SPATA31C2, UBA5, ATXN7L1, IRF4, WASHC3, NSL1,
ZNF227, CLEC1B, CAPRIN2, SNTG2, GABRB2, HOXA1, SCP2, ZKSCAN7, CEP97, TYMS, POLR2D, GLE1, ZSCAN12, PCK2, FZD2, RPL13, RPL27, NIPSNAP1, CAT, SCAMP2, SERPINB6, SYT11, LRRC15, APOBR, LIMD1,
DDX3X, SSBP1, BCOR, TRAPPC14, BUB1, GUCY2C, CNGB3, APPBP2, PNPO, WIPF1, EEF1E1, FTL, NAA60, FEN1, LDHB, NAA16, KDM4D, TMEM41B, CTNNA3, MOXD1, CKAP2, DNM2, SLC30A4, BCAP29, ADAM2,
PDAP1, GPN1, CT62, MRPL40, HSD17B11, VAMP4, SBNO1, DOLK, MAGEC2, GNB1, BACE1, TRIM23, PARD6B, TKT, SORT1, DBF4, TRMO, AASS, UBA2, LINC01963, TES, METTL16, RAD51, ZNF10, USP9Y
